Organism: Homo sapiens
Source: CM4AI KOLF21J CRISPRi Gene Perturbation Atlas, Harmonizome

Up-regulated genes (247):
HIPK4 CCR5 ATP11B APBA2 RHEX HMX2 CLCN3 FCER1G UGT1A8 ALDH3B1 CT55 PLAC1 RGS4 ACE DGAT2L6 CYP2C19 RNPEP TAF9B C2orf80 IGFL2 EPHX4 ARHGAP20 SERPINE3 VWC2L WDR7
C1QTNF1 KCNJ2 SLITRK1 TRPV6 TUBB2A CAPSL TGM3 RD3 SPATS1 ZNF98 ZNF835 CDH22 ENSA STYXL2 PLA2G12B MAGEB3 PLCH2 NOG MYO15A ZBTB40 SLC25A31 SRARP CD160 CX3CL1 ALDH8A1
HCN2 SRGAP1 MAGT1 TCF21 CWF19L2 VXN SECTM1 PCDHGA9 CUX1 CIMIP1 PODN CD5L CELF6 PGLYRP2 ZSWIM1 MBOAT4 REM2 ZNF99 PHETA1 TMIGD3 ANGPTL3 WNT16 SRPK3 NUTM2D LOC107986837
ANKRD34A MIGA1 TMPRSS15 TMEM31 KCNE4 ELOVL4 ADRB1 FZD1 LRRTM1 SLFN12L MYF5 PAX5 HPS6 CYP2D6 CTNNA1 NUP214 UPK3BL2 DRD4 GOLGA8N GPR173 TMEM267 IRX5 SLC6A17 KLHDC8A MUCL3
TPPP PTPN21 LCTL SLTM CNOT6L TSPAN17 DIRAS3 VPS8 LGALS2 CCDC198 SMIM23 ADGRL1 PLGLB2 POU3F2 MTCL1 FETUB CRHBP CLCF1 CEP126 SLC6A12 PPP1R3B TRIM50 H1-5 A1CF CBX8
GLRA1 ARMH2 MILR1 WNT7B SUSD2 NFAT5 SLC38A3 RXFP2 CATIP CCDC68 AGK HMGCLL1 TRPV5 DUOX2 PIK3CA PCDHGB1 PCDHGA12 GADL1 CTXN2 FAM86B2 HSPB2 HIBCH ZNF708 RNASEL SDCCAG8
KCNJ9 CSF1R GALNT5 HCLS1 GBX1 PDGFD OR9H1 KIAA2012 SPACA7 PTPN20 CASP4 RCAN1 ADAM29 ZNF608 WFDC9 TEKT2 NCOA5 CD59 FOXD1 TAS2R30 MEIKIN SNX14 TMEM132E KLK5 FABP1
EPB41L2 ART1 PCDHA3 RASGRP3 SLAMF1 CRX PAG1 MANBAL SLC22A24 ITK XPO5 RFXAP RNF224 TLDC2 SPINT3 CEBPE KLHL6 KLRK1 CLCNKB PARD6G KLF2 CMKLR1 B3GNT8 VSIG8 C5orf46
ALPG MYH3 DNAJB9 VPS35 GBP4 LILRB3 ACCSL ELAPOR1 PLA2G4E CLEC2B PRG4 ARL6IP5 SLC9A3 CSTA EHD3 CSE1L TLR8 IDO2 PIWIL1 FGR CCN1 MSX1 PRR22 TPSD1 KISS1
CIAO2B MXRA7 CYREN LAMP3 MGAT4D RERGL KLHL33 PNMA5 RETREG3 GDA DRD3 SNPH C16orf78 RPSA2 CFAP54 ARHGEF19 CLEC2A THEMIS POU2AF1 P2RX3 PRR15 SLC26A4

Silenced gene: KPNA2
